Organism: Rattus norvegicus
Source: Enrichr library TG GATES 2020
Set type: genes differentially expressed in rat or human cells and tissues after a compound
Resource: https://toxico.nibiohn.go.jp/english/

Genes (381):
Abca8 Abcb1a Abcc2 Abcc3 Abcd3 Abi3bp Ablim3 Acat2 Acer2 Ackr3 Acot2 Acy3 Acyp2 Adcy4 Adgrv1 Adora2b Adss1 Aif1 Ak4 Akap8l Akr1c14 Alas1 Aldh1a1 Aldh1b1 Aldh5a1
ALDR5 AMD2 Angptl4 Ankrd37 Anks4b Ano7 Anxa1 Anxa3 Anxa7 Ap1s2 Apol7a App Por Arhgef28 Arpp19 Aspm Atl2 Baiap2l1 BCL2A1A Bdh1 Bmf Brcc3-ps7 C2h4orf46 Ca3 Cacna1f
Capg Ccdc80 Ccl5 Ccl6 Ccna2 Ccnb1 Cd5l Cdc20 Cdc42ep3 Cdc50b Cdh2 Cdk14 Cemip Cep170 Cers6 Cgn Chdh Chmp4c Chordc1 Cidea Cish Cldn25 Clec4a3 Cltb Cmtm6
Cndp2 Col14a1 Col1a1 Col1a2 Col3a1 Coq10b Coro1a Cotl1 Crem Crip1 Csad Csrp1 Ctla2a Cyb5b Cyp1a1 Cyp1a2 Cyp2t1 Cyp3a23-3a1 Cyp3a9 Dab2 Dact2 Ddit4 Dennd2a Dhx30 Dipk2a
Dlgap1 Dlgap5 Dnajb1 Dnajc12 Dock11 Dusp1 Edem1 Egr1 Eif2ak1 Eif4e3 Eml4 Emp1 Enc1 Epb41l5 Ephx1 Esm1 Etfrf1 Evi2b Fabp12 Fam220a Fam89a Fbln5 Fbxo27 Fbxo46 Fga
Filip1l Flna Fmo1 Foxa3 Fstl1 Fxyd2 Fyb1 Gabarapl1 Gadd45b Gadl1 Gatm Gbp7 Gck Gdf15 Ghrl Glyatl2 GM13377 Gpd1l Gpr146 Gpr37 Gpsm3 Gpt Gpx2 Greb1l Grk5
Gsr Gsta3 Gstm4 Gstp3 H1f0 Hao2 Hck Hdhd3 Hebp2 Heph Herpud1 Hey1 Hhex Hmgcr Hnrnpa1 Hrk Hsd17b6 Hsd17b7 Hsdl2 Hspa1a Hsph1 Id3 Id4 Idi1 Ier2
Igf2bp3 Igfals Igsf10 Igsf6 Il18bp Il1a Il4r Il6r Inhba Inhbc Inhbe Irgq Irs3 Itgal Jchain Kifc1 Kitlg Klf13 Klf2 Klhl25 Krt19 Kyat1 Lcmt1 Ldaf1 Lgals1
Lgals3bp Lgsn Lhfpl2 Limk2 Lin7a Lmo7 LOC100910558 LOC102546766 LOC102554026 LOC501038 Lox Loxl2 Lrrc8d Ltbp4 Ly86 Manba Mcpt1 Me1 Mest Mgll Mknk2 Mmgt1 Mnd1 Mpg Mrps33
Msmo1 Mthfr Mtss1 Mturn Mylip Nampt Napsa Nectin2 Nim1k Nqo1 Nr1d1 Nr1d2 Nr3c1 Nrep Nt5e Ntng1 Nusap1 Oaf Olr59 Panx1 Paqr9 Parp1 Pcdh18 Pde4b Pdgfrb
Pdp2 Pdzrn3 Pex11a Pik3c2g Pim3 Pkia Pklr Pla2g12a Pla2g4a Pld4 Pltp Polg2 Pot1 Poteml2 Ppcs Ppp2r1b Prkcb Psma7 Psmd14 Ptdss2 Pter Ptprf Pttg1 Pxdn Pycard
R3hdm2 Rab2b Rab32 Rapgef4 Rapgef5 Rb1 Rbl1 Rbm39 Rbm48 Rell1 Retreg1 Rgs2 Rgs5 Rnd3 Rnf125 Rnf152 Rpp25 Rprm RPS4L Rrp12 Rsrp1 Rt1-ec2 Rtp3 Sall1 Sar1b
Satb2 Scd Scnn1a Sema3c Sephs2 Serpina7 Serpinh1 Sestd1 Sik2 Slc10a2 Slc13a4 Slc15a3 Slc17a2 Slc17a4 Slc22a5 Slc22a8 Slc25a23 Slc25a32 Slc25a4 Slc25a45 Slc34a2 Slc39a4 Ca1 Slco1a4 Slco1a6
Slfn3 Smim1 Sox4 Spag9 Spon2 Sqle Ssx2ip Stac3 Stbd1 Steap3 Dst Syf2 Sync Tceal1 Tent4a Tex2 Tfec Tfrc Tinf2 Tkfc Tmem252 Tmem50b Tmem86a Tmem97 Tnfaip8
Tnfrsf9 Tnk2 Tom1l2 Tpm2 TRIM34B Trim36 Trim5 Trim59 Tsc22d1 Tsku Tstd3 Tsx Tubb5 Ugt2a1 Ugt2b1 Ugt2b34 Usp2 Vav2 Vcpip1 Vegfb Veph1 Vim Vnn1 Vsig10 Wasl
Wfdc2 Wipf1 Xiap Zdhhc2 Zdhhc23 Zeb2

Set: 3d PMZ
